Organism: Mus musculus
Source: Enrichr library HDSigDB Mouse 2021
Set type: gene signatures collected for Huntington's disease research
Resource: https://www.hdinhd.org/

Genes (205):
Zmiz1, Msi2, Cblb, Schip1, Nsf, Depdc7, Epb41l4a, Ssbp2, Ddx50, Cd47, Runx1t1, Cox18, Trim2, Phip, Cdon, Atp10d, Kdm2a, Tmcc1, Jag1, Osbpl3, Prss35, Lpp, Pan3, Pla2g4e, Srrm3,
Lrrc4c, Braf, Adat2, Spire1, Acta2, Dtnb, Fabp1, Zfhx4, Tut4, Enah, Rbm39, Sacm1l, Cwc22rt1, Aldh7a1, Zkscan3, Dlgap1, Isoc1, Pde4d, Ankrd13c, Sorbs2, Rwdd3, Camk2d, Ppp6r3, Abi2, Cald1,
Rabgap1, Ppp4r3a, Vat1l, Gak, Trpm7, Rif1, Zscan29, Olfml1, Ube3a, Dctn4, Col3a1, Airn, Paip1, Pde4dip, Atp2a2, Cux1, Cldn5, Arfgef1, Rnf10, Zfr, Srsf2, Fam32a, Tmem87a, Dlc1, Nedd4l,
Atf7ip, Meis1, Stk35, Ncbp3, Cxcr4, Ppp1r16b, Abhd1, Cacna1a, Cnmd, Ntng1, Mycbp2, Kansl1, Fbxw11, Arhgap5, Cgnl1, Rlf, Ssr1, Pex1, Clpx, Apoa1, Fto, Fut8, Oga, Hmbox1, Kcnq1ot1,
Trps1, Stox2, Sgip1, Fam168a, Dcun1d1, Rbm18, Cab39l, Arhgap21, Cbfa2t2, Tango2, Tnik, Camk4, Alb, Rere, Cemip, Ociad1, Fbxw2, Gcnt1, Epb41l1, Mrln, Kdelr2, Nos1, Fry, Fam227b, C2cd5,
Fam53b, Kantr, Nktr, Zzef1, Zwint, Tox3, Pcdhgc4, Trmt9b, Rab1a, Dclk1, Mylk, Specc1l, Ep400, Pten, Csnk1a1, Aebp2, Clip1, Grik2, Syt1, Sptbn1, Phf21a, Map2, Ank3, Elovl7, Nrxn1,
Mtss1, Ephb2, Mecr, Rbm5, Arpp21, Fosl2, Dock4, Zmynd8, Cntn2, Mbtd1, S100pbp, Pxdn, Cabcoco1, Src, Nadsyn1, Fabp7, Sema6d, Phf6, Ncam1, Tmco6, Epb41, Pak5, Bloc1s6, Rtn4, Tlk2,
Rab39b, Mmp2, Mospd3, Med15, Spag9, Btbd7, Sf3b3, Ttc28, Rbm45, Prxl2c, Ttc3, Elmo1, Hmcn1, Nav2, Trpm3, Polb, Ap4m1, Kirrel3, Camta1, Ckap5, Ece1, Rbm6, Magi1, Galc, Strn3,
Mttp, Lsm1, Eif4g3, Tcf12, Rapgef6

Gene set: Genes Up-Regulated In Expression In Cerebellum Of 24 Mon Ataxin-2 KO Spinocerebellar Ataxia 2 Mice GSE55177
Study: GSE55177
